Organism: Homo sapiens
Source: CytoSig, expression response to cytokine treatment

Most responsive genes, best first:
1. Up: SERPINB1, PIM1, MTHFD2, DPP4, UPP1, PPIF, GADD45B, ATP2B4, HSPA5, TPM4, GTPBP8, LAP3, BAK1, HYOU1, DDIT4, ADAM19, STOM, KCTD9, NARF, PRDM1, IVNS1ABP, HSPA13, DUSP5, JUN, KDM7A, CASP8, MANF, ZBTB43, RPN1, IRF1, TOP1, MCCC2, PFKFB3, DCTPP1, ATP6V0E1, JUNB, CHST11, SLC25A44, SPCS3, SEC13, SLC35B1, CSTF2, RGS16, HSP90AB1, DENND5A, SBNO1, GADD45G, NOP16, RALA, RYBP, YIF1A, PGAP1, C1QBP, TRAFD1, SDF2L1, HCCS, MAFF, GYG1, RAB27A, MVP, SCD, DYRK2, RCN1, EIF2S2, PSAT1, MAN2A1, PRKX, MSMO1, SLC31A1, PRDX4, SLC1A5, GBP2, HK1, ZKSCAN1, PAICS, LRP8, CCDC6, GABPB1, WSB2, RAB30, ITGAE, BZW1, SOCS3, NABP1, CCT5, CDKN1A, PSMD3, FKBP2, NHP2, CHSY1, RUVBL2, DNAJB1, CYCS, MAF, MXI1, ARNTL2, SRP19, GRPEL1, FASTKD2, OXSR1, PRNP, SEC61G, RBPJ, GTPBP4, NEU1, MRPL3, ERO1A, ARF4, NDUFB8, DERL1, RAB29, TICAM1, DENR, CCT7, ACTR2, SEC23B, MALT1, TAP2, TXLNA, DNAJC9, NUP155, BAG5, TMEM38B, MAP3K5, SLC3A2, B4GALT5, TSR1, HBEGF, VWA5A, YRDC, MKNK2, EIF1, GOT1, PGK1, PUS3, SAR1B, CREG1, UBE2J1, SRP54, UBE2D3, LSM2, PIM2, PPA1, EGR2, IFI6, TUBA1B, TMEM208, TRIP10, PSMB5, ETS1, KLF10, GCLM, PTS, ARPC1A, XBP1, NUCB1, CCT2, SPCS2, STK3, FDFT1, MYO1B, VDAC1, ERH, GGH, FAR2, MAP2K1, SUPV3L1, RABGGTB, VCP, YKT6, MCL1, PAK1IP1, ZNF24, MTFR1, SCML1, GCNT1, MCMBP, LRRC59, PLIN2, TUBB2A, GBE1, MLEC, ATP6V0B, EIF4H, NFKBIA, ZNF12, RORA, TBPL1, KPNA2, AURKAIP1, NUP58, ATG5, RSRC1, CHMP2B, FUBP1, STT3A, STAM, PPP2R1B, KIF3B, NT5DC2, RPS6KB1, CSTF2T, FAM98A, MRPL18, MED16, COQ10B, DHX40, PMM2, CENPN, KDSR, SRPRB, HSPA4, FARSA, ABHD2, CKS2, PPP6R3, EIF3I, NDUFA4, STK39, PLSCR1, TOMM22, PSMD13, CELF2, EMC2, MAP4K4, TRIB2, GMNN, CAPRIN1, HK2, ATP6V1A, PRPF4, MED27, DDX21, U2AF1, CHD2, CHORDC1, RASA2, MAT2A, PFDN2, CCT4, SEC61A1, SRP72, NETO2, RRAS2, MAGT1, FAM216A, CANX, LIG4, NIPA2, SDAD1, PIK3R1, DEGS1, THOC6, MSRB1, FTSJ1, BLVRA, SENP5, ETF1, TRADD, P4HB, N4BP1, GLA, POR, AFAP1, DIMT1, RNF24, ARIH2, FTSJ3, PEF1, PSMB10, TUBB, MRPS7, EIF5A, SF3B1, AIMP2, HMGCS1, PTGER4, PROSER1, PAQR3, NOC2L, TXLNG, WDR43, GNE, SMAP1, SPHK1, HSPA9, EIF3J, PGM1, ATIC, CDC123, DNAJC1, MAK16, PIGV, BTG3, FAM162A, C1GALT1, KCMF1, WSB1, XPO4, CHMP5, MRPL17, SCAMP3, SYT11, CMAHP, LRPAP1, STAU1, EMC3, USO1, WDR46, STK17B, RPS6KA3, KLHL36, MYD88, ZNF668, TMEM147, TMEM214, CERS6, SLC16A1, EIF4E2, HAX1, CCT3, EDC4, PTTG1, RBM28, NDUFAF4, HBS1L, CPSF6, TAX1BP1, RCL1, LYRM1, ARF3, CREB3, STX6, TOMM40, SNRPB, GALNT2, MINPP1, MFAP3, UTP14A, SEC61B, YBX3, STAT1, DNAJA1, EXOSC8, OPA3, PGS1, DHX9, CHCHD2, ORMDL2, SUSD6, NCAM1, VDAC2, RBM25, UBXN7, CCNE2, TMED10, MIS12, STOML2, LLPH, NDUFA13, USP11, PSMA4, ALDOC, PPP4R3A, PSMD14, LAPTM4B, NOL11, LTA4H, NUFIP1, C21orf91, AVEN, ARCN1, CANT1
2. Down: ITM2C, NMT2, ID3, ANKRD36B, PARP4, DDB2, NR4A2, HERC2, SAC3D1, RBL2, CHST7, PAN2, CXCR4, TIAM1, PHLDA1, CCDC28A, RGS2, SFXN3, FBLN5, RASSF2, SLC38A6, CDKN2C, FKBP1B, LRRC8B, BTD, DUSP4, TCEAL1, FOXO3, PCMTD2, TXNIP, PPP3CA, C2CD5, IFNAR2, PRKACB, RFNG, PPP2R5C, IGBP1, TNFRSF10B, MAP3K14, ZNF428, ZSCAN16, CARHSP1, PLEC, SCAPER, TBC1D4, ZFP30, SARAF, BTN3A2, CHN1, HSD17B11, FAM171A1, EPM2AIP1, HERC1, ACYP2, ALDH3A2, FAM8A1, AKAP11, CD82, RCAN3, REL, C2orf68, SENP6, FLOT2, ACTN1, TM7SF3, PDLIM2, LPIN2, ZNF83, PHYH, COG4, BPTF, SRD5A3, DCLRE1C, CUL4B, SPTBN1, TTC37, INPP5F, APOBEC3C, SUPT3H, ABCD3, NR3C1, SMYD2, CTSH, N4BP2L2, SIGIRR, PHTF2, MSL3, NAP1L3, ZMYM1, HMG20B, ENO3, MSANTD2, CDKN1B, ZMYND8, IFFO1, ESD, FLNA, GNB5, PSIP1, JMJD1C, ULK1, DYNC1I2, RWDD2B, KAT6B, ARNT, EIF4B, ITPKB, ZNF85, CAPG, CEP55, DZIP3, ERBB3, VPS13B, RUFY3, CRIP1, MYCBP2, IGFBP6, STK10, UCP2, ATXN1, REPIN1, SPG11, NLRX1, TUBA4A, IVD, MICAL1, ACP6

Cytokine: IL12